# SON KD HUMAN GSE26888 CREEDSID GENE 62 DOWN

Organism: Homo sapiens
Source: ChEA3 benchmark signatures
Content: genes that go down after a single transcription factor is knocked out, knocked down or overexpressed (GEO study)

Genes (271):
RND3, COX6A1, RPL36A, BTG1, ID3, MAT2B, HSP90AA1, IFITM3, NNMT, MT2A, GCLM, EIF4A3, RPL27, GADD45A, HSPA5, NUCLEOLIN, GABARAP, ETF1, DRAM1, RPL11, LGALS3, BASP1, MSMO1, CCT2, ATP5F1E,
RPS14P3, SHLD2, NSDHL, FIS1, EIF3L, DDX5, NSA2, FNBP4, YBX3, RPS27A, MRPL33, PSMD7, SH3BP4, RBM4, TIMP1, TSLIG3A, RPL8, RPL10A, CSRP1, SC5D, GLO1, EIF3F, RPL24, MORF4, FDFT1,
ARL6IP1, PTBP2, WDR1, CD59, EIF4A2, CNIH1, DNAJC7, GABARAPL1, LIMCH1, HMGCS1, PDGFC, FNTA, DAP3, SLC39A14, SAR1B, WDR73, PLOD2, CNBP, RPS25, RGS2, BUB3, RPL26, LIMA1, ARMCX6, GBE1,
RSL24D1, ZNF146, GNG12, PLAC8, BANF1, ARID5B, MT1H, BMI1, RPS27L, LRRC47, PPP1R14B, STC2, PPIF, H4C3, RPS23, ACTN4, AHNAK, CDR2, TMEM97, ABCC4, NFE2L2, RARS1, COXFA4, ZMIZ1, NFIL3,
PMAIP1, TES, HEXB, TIPARP, LBR, AKR1C3, GLRX, MMADHC, KRCC1, MRPS35, UBE2E1, COX7A2, CAP1, ATP6AP1, BAG3, RLIM, GPX1, TUFT1, ALDH9A1, PABPC1, SNRPA1, ACTR3, SERINC1, CAPN2, HMGCR,
PXDN, PTPRK, HSPE1, CDKN1B, HIF1A, RPL9, PMP22, UBE2G1, DDX1, ADAM9, MT1X, ADM, IRS2, SLC20A1, TARS1, IER3, RPS7, STOM, CSTF3, DNAJC15, ANXA3, ID1, GABARAPL3, FAM114A1, SEC61B,
PLS3, RPL6, ACLY, LAMTOR3, EEF2, MT1HL1, MT1E, BTBD3, PTTG1IP, DHX15, CEBPB, CNN3, RPS27, EIF4B, PRKAR1A, NXN, UFC1, SRI, PPA2, ARFGAP3, AURKA, TUBA4A, DDX47, DNAJA1, RCN1,
GDF15, TGFBI, RBM3, TPM1, RPS8, EEF1B2, SLC25A6, SPOCK1, FTH1P5, ATF4, PABPC3, RAP1B, CLIC4, REXO2, EFNA1, SLPI, GPRC5A, WNT5A, ATF1, NDRG1, IPO7, NPC1, TSPAN13, SNRPC, BZW1,
SQLE, CTNNB1, ACAT2, PRC1, EPS8, ARL8B, S100A11, EIF3E, COPB1, IGFBP7, INPP5A, HSPB8, FDPS, UBE2S, TAGLN2, DAP, SCHIP1, IFITM2, MOSPD1, HERPUD1, SNRNP27, PFDN5, IDI1, TMBIM6, PFN1,
GABARAPL2, HTRA1, CCND3, LSM14A, CDKN1A, SLC7A5, RPS29, IFRD1, SPCS2P4, MAP1LC3B, KRT17, MXRA7, TUBB6, CORO1C, CCN2, RPL39, XPOT, VAPA, TNFRSF12A, CCNB1, RPS9, AMIGO2, CNOT7, CCT6A, SF3B1,
STXBP1, TFG, SEC24B, MRPL49, PCNP, BLOC1S5, ATP6V1G1, TUBA1A, DAB2, FAU, CYP51A1, TOB1, EMP1, OPN3, TAGLN, SLIRP, UAP1, NT5E, TNPO1, TDP2, EEF1D
